Gene set: CPC002 VCAP 24H-cgp 37157-10.0
Species: Homo sapiens
Database: Enrichr library LINCS L1000 Chem Pert
Set type: genes differentially expressed after treatment with a drug or compound
Resource: https://clue.io/

Up-regulated or higher (41):
INPP5D, IER3IP1, SFN, SLC30A3, PRKCI, ALDH9A1, AASS, PRNP, IL22RA1, TBX10, TCF12, RTN3, NTRK2, TBC1D1, IQSEC3, SFI1, YIPF1, PPFIBP2, CA14, BEX4, PPIA, PATJ, MCUR1, MARS1, ADCY3,
TM6SF1, NFKBIE, FFAR2, KLHL20, HACL2, CBLB, TM9SF1, IL12A, TDRD3, DCAF11, FERMT2, GNAI3, MYC, KIF5C, PARD3, TNPO2

Down-regulated or lower (46):
ADAM3A ANKRD36BP2 APOC1 ARL4A ASMT ATG3 ATP9A ATXN7L1 AURKA BABAM2 BTC C6orf62 CACNB1 CAPRIN2 CCNC CDH2 CFLAR CHML CHMP6 CIAO3 CIB2 CMPK1 CPNE3 CPNE6 DAXX
DNAJB4 ESS2 FBXW7 FOLH1 FOXO1 GAR1 HCG4 HEG1 HNRNPH2 IDUA MTERF3 NALF2 PIP4K2B PLEKHJ1 PLXND1 RAB11FIP2 SPX STXBP1 TCEA2 WDR26 ZNF862
